Silenced gene: GRM4
Species: Homo sapiens
Database: CM4AI KOLF21J CRISPRi Gene Perturbation Atlas, Harmonizome

Up-regulated genes (214):
A2M, ABCA4, ABHD13, ADGRF5, ADH1B, AKR7A3, ALX4, APOA1, ARL14EPL, ARMC12, ARMCX6, ASIC3, ATOH1, ATOH8, ATP13A5, AWAT1, AXDND1, BPI, BRIP1, BTD, C1orf141, C3orf49, C7orf57, CAPN8, CASQ2,
CCDC70, CD34, CDC42EP2, CDK14, CHI3L2, CHRM4, CLEC2B, CLEC4D, CLIC3, CLPSL2, CLXN, CMPK2, COL17A1, COMMD9, CRHBP, CRYGN, CSNK1G3, CTF1, CYB5R2, CYP2C9, DAXX, DEFB105A, DEFB124, DKK4, DLL4,
DLX4, DNASE2B, DTX1, EFCAB14, EHBP1L1, ERICH4, ESPNL, EXOC1L, FAM133B, FLVCR2, FMOD, FOXJ1, GAGE13, GALR2, GAS1, GDF9, GFER, GJB4, GMDS, GMNN, GNAI1, GOLGA5, GOLGA7B, GOLGA8N, GUCA1C,
HMGCS1, HMGCS2, HOXB1, HSF4, IFIT5, IFNAR1, IGFN1, IL12A, ITGBL1, KCNH3, KIAA0040, KNCN, LAMB4, LIPJ, LMOD3, LUC7L, LZIC, MAGEB4, MAP2K3, MASP1, MC5R, MCHR2, MICAL2, MRGPRE, MS4A7,
MYBPC1, MYO1G, MYT1, NACA2, NDST2, NEDD9, NKX2-6, NLRP9, NOG, NPIPB6, NPIPB8, NPTXR, NR1H4, NXPE1, OASL, OLFML3, OR10G3, OR10H5, OR2AG1, OR51L1, OR52A5, OR52K1, OR5A1, OR5H2, OR6J1,
OTOP2, OVOL2, P2RX6, PASD1, PBOV1, PCDHA5, PCDHGB2, PCDHGC4, PCSK5, PDCD1LG2, PDE6H, PDILT, PDK4, PHGR1, PHOSPHO1, PKD1L3, PLCZ1, PNO1, PNPLA1, POU2AF1, POU4F1, PRSS48, PSMD8, PTGDR2, PTGS2,
RAB41, RAD54L2, REG4, RHOXF2, RHPN1, RNF148, RNF17, RNF181, RPL7L1, RYR2, SASS6, SDR9C7, SEC23IP, SERPINA1, SETDB1, SGSM1, SIGLEC9, SIGLECL1, SLC30A2, SLC39A14, SLC45A2, SLCO1C1, SMIM43, SOSTDC1, SPATA22,
SPATA31E1, SPATA31H1, SPATS1, SPDYC, SPMAP1, SSTR2, STX11, SYT15, TACSTD2, TAS2R10, TBATA, TEP1, TFAP2A, TKFC, TLDC2, TLR1, TM4SF1, TMEM52B, TPSAB1, TRIM15, TSPAN32, TTC1, TTC9B, TTI1, TUBA3E,
ULBP3, UMODL1, USP9X, VIPR2, WDR64, WNT10B, WNT7B, ZNF329, ZNF668, ZNF670, ZNF683, ZNF705B, ZPLD1, ZSCAN30
